MYORG
Homo sapiens, Harmonizome dataset CM4AI KOLF21J CRISPRi Gene Perturbation Atlas

myogenesis regulating glycosidase (NCBI Entrez Gene Database, 57462)

Set type: gene perturbation
Association: gene-gene perturbation associations by differential expression of gene A following perturbation of gene B
Measurement: gene expression by RNA-seq

Increased expression (243):
NKX2-6, IL22RA1, AKR1C2, TRIM15, TRIM10, ZNF662, CNTNAP4, UNC13C, PCDHGB3, TNFSF15, SERPINA11, ROBO4, ASB15, PCDHA3, FAM153A, TBX20, GPR6, HLF, CD5, RASL10A, NAPSA, CLEC12A, OR10A4, C8orf48, SKOR2,
OVCH1, C2orf78, ABCA4, RXRG, RNASEL, BTBD16, BTBD19, PODN, EN1, MRC1, CAPS, TMEM121, FFAR4, RSPO3, TNFSF10, SHCBP1L, FLI1, GIMAP7, TRIM77, LOC124905976, RGL4, TPH1, COXFA4L3, MYH8, VN1R2,
ACER1, DUSP2, FIMP1, PDF, MYEOV, UGT2B7, FAM228A, AANAT, MCHR2, TMOD4, OR1R1, SPMIP11, NHERF4, LY6L, MUCL3, TEX13C, VXN, TMEM275, PYCR3, GATA3, GATA6, PARVG, CATSPER3, CD79A, OR8D4,
C3orf80, MAL, CHODL, TNFRSF19, EDAR, SVEP1, SCRT2, C1orf162, IL5, CLEC6A, C6, CDKN2C, CCR4, EXOC3L4, INSRR, C1QTNF1, SLC45A2, ADGRG1, KLHL31, LRRC43, CT55, KCNA6, SLC6A20, NXNL1, HCRT,
GPR68, VAV1, NTN5, MR1, PSG2, HSF4, EEF1A1, PMP2, PCDHGB2, FNDC9, HMGB4, MYH7B, CD27, AQP7, GDPD3, MAB21L1, CGB7, CATIP, IL11, CER1, SLC22A24, LRRK2, P2RX6, LRRC15, CLEC4D,
TF, CXCR5, NOX1, GOLGA6A, IL9R, TMEM202, TPSB2, CYP4F22, RBBP8NL, TECRL, FGF10, NLRP9, GGN, CYP2C19, LRRC24, APOL5, EPX, ACSM2B, SFTA2, TTC36, ALPP, C4BPA, GOLGA8M, ZNF534, ICAM5,
PITX3, ANKRD36, OR6B1, RGS13, ZNF831, FAM221B, TSPAN19, CARNS1, GALNT15, CFB, GTF2F2, PCDHB4, BCAS2, ECSIT, TMEM205, ETV3, LASP1, MAFG, GGACT, CCDC39, KIRREL1, TNS3, LURAP1L, AK5, TASOR,
OMG, ZMYND10, RABL3, SPINT4, PLA2G5, SUN3, SETD1B, COL8A2, EIF3F, CENPB, COPA, NOPCHAP1, DLGAP4, SLC25A38, TMEM115, SCARA3, DQX1, MUC16, LINC02610, GPKOW, CCND1, PARP11, ZNF185, ST8SIA2, RBL2,
HHLA1, SETD2, TUB, RND2, TMEM14B, C2orf69, USP24, AKAP13, PPP1R10, PRSS3, ANKRD49, STK17A, ARGLU1, ZNF200, ZNF582, RPL26, UQCC6, PPCDC, SLC39A13, MARK2, RPS9, USP45, CLDN12, ZNF215, GPN1,
GREB1, RPS17, PPP1R13L, PPEF1, ASB1, ATP6AP1, ATG2A, CENATAC, TMEM143, GLMN, RPL9, FILIP1L, PHEX, BCL2L13, ALDOA, ATP9B, WDR70, SEC16A

Decreased expression (107):
- ATP10B (ATPase phospholipid transporting 10B (putative))
- ADPRHL1 (ADP-ribosylhydrolase like 1)
- POC5 (POC5 centriolar protein)
- DUSP3 (dual specificity phosphatase 3)
- SPATA21 (spermatogenesis associated 21)
- PLP2 (proteolipid protein 2)
- TOR4A (torsin family 4 member A)
- DCLK3 (doublecortin like kinase 3)
- LRFN5 (leucine rich repeat and fibronectin type III domain containing 5)
- TBC1D10A (TBC1 domain family member 10A)
- CYB5B (cytochrome b5 type B)
- NOC2L (NOC2 like nucleolar associated transcriptional repressor)
- CHCT1 (CHD1 helical C-terminal domain containing 1)
- SLC24A4 (solute carrier family 24 member 4)
- STPG4 (sperm-tail PG-rich repeat containing 4)
- MANEAL (mannosidase endo-alpha like)
- SPDL1 (spindle apparatus coiled-coil protein 1)
- ZNF79 (zinc finger protein 79)
- GPX2 (glutathione peroxidase 2)
- EPB41 (erythrocyte membrane protein band 4.1)
- ADAM8 (ADAM metallopeptidase domain 8)
- SLC12A7 (solute carrier family 12 member 7)
- FAM149A (family with sequence similarity 149 member A)
- R3HDML (R3H domain containing like)
- RDH16 (retinol dehydrogenase 16)
- C1QL3 (complement C1q like 3)
- TGM2 (transglutaminase 2)
- SLC51B (SLC51 subunit beta)
- SH2D6 (SH2 domain containing 6)
- DEFB134 (defensin beta 134)
- MYBPC1 (myosin binding protein C1)
- PSD2 (pleckstrin and Sec7 domain containing 2)
- SPAM1 (sperm adhesion molecule 1)
- NPIPA7 (nuclear pore complex interacting protein family member A7)
- B3GNT3 (UDP-GlcNAc:betaGal beta-1,3-N-acetylglucosaminyltransferase 3)
- RTL10 (retrotransposon Gag like 10)
- ZNF792 (zinc finger protein 792)
- OR2B6 (olfactory receptor family 2 subfamily B member 6)
- GDNF (glial cell derived neurotrophic factor)
- SPAG8 (sperm associated antigen 8)
- TSSK6 (testis specific serine kinase 6)
- SYCP1 (synaptonemal complex protein 1)
- PSORS1C2 (psoriasis susceptibility 1 candidate 2)
- DOC2B (double C2 domain beta)
- KCND3 (potassium voltage-gated channel subfamily D member 3)
- PLET1 (placenta expressed transcript 1)
- SPINK9 (serine peptidase inhibitor Kazal type 9)
- KCNF1 (potassium voltage-gated channel modifier subfamily F member 1)
- RNF123 (ring finger protein 123)
- ITGA10 (integrin subunit alpha 10)
- RASL11A (RAS like family 11 member A)
- FERMT3 (FERM domain containing kindlin 3)
- LYL1 (LYL1 basic helix-loop-helix family member)
- GBX1 (gastrulation brain homeobox 1)
- EDN1 (endothelin 1)
- RAD51AP2 (RAD51 associated protein 2)
- GTSF1 (gametocyte specific factor 1)
- CCL25 (C-C motif chemokine ligand 25)
- GP1BA (glycoprotein Ib platelet subunit alpha)
- SLC22A8 (solute carrier family 22 member 8)
- TXNDC15 (thioredoxin domain containing 15)
- CREB1 (cAMP responsive element binding protein 1)
- UBE2V1 (ubiquitin conjugating enzyme E2 V1)
- DGKD (diacylglycerol kinase delta)
- TTLL4 (tubulin tyrosine ligase like 4)
- DDX41 (DEAD-box helicase 41)
- OR56A1 (olfactory receptor family 56 subfamily A member 1)
- ANTKMT (adenine nucleotide translocase lysine methyltransferase)
- HSPA13 (heat shock protein family A (Hsp70) member 13)
- MBOAT2 (membrane bound glycerophospholipid O-acyltransferase 2)
- VASN (vasorin)
- SLC31A1 (solute carrier family 31 member 1)
- TAB2 (TGF-beta activated kinase 1 (MAP3K7) binding protein 2)
- CDC5L (cell division cycle 5 like)
- PABPC4 (poly(A) binding protein cytoplasmic 4)
- SOCS4 (suppressor of cytokine signaling 4)
- PITPNA (phosphatidylinositol transfer protein alpha)
- FUCA2 (alpha-L-fucosidase 2)
- VCPKMT (valosin containing protein lysine methyltransferase)
- HS3ST5 (heparan sulfate-glucosamine 3-sulfotransferase 5)
- CALCB (calcitonin related polypeptide beta)
- PROKR1 (prokineticin receptor 1)
- HORMAD2 (HORMA domain containing 2)
- SRD5A1 (steroid 5 alpha-reductase 1)
- MORC3 (MORC family CW-type zinc finger 3)
- TRIM3 (tripartite motif containing 3)
- LAMB1 (laminin subunit beta 1)
- SLC35B1 (solute carrier family 35 member B1)
- UBE2D2 (ubiquitin conjugating enzyme E2 D2)
- EDEM2 (ER degradation enhancing alpha-mannosidase like protein 2)
- CDKN1C (cyclin dependent kinase inhibitor 1C)
- PLCL1 (phospholipase C like 1 (inactive))
- RAPGEF2 (Rap guanine nucleotide exchange factor 2)
- CNTN2 (contactin 2)
- NICN1 (nicolin 1, tubulin polyglutamylase complex subunit)
- CASR (calcium sensing receptor)
- SULT1C2 (sulfotransferase family 1C member 2)
- LAPTM4B (lysosomal protein transmembrane 4 beta)
- STX6 (syntaxin 6)
- PLS1 (plastin 1)
- MARCHF9 (membrane associated ring-CH-type finger 9)
- PCDH20 (protocadherin 20)
- IGSF6 (immunoglobulin superfamily member 6)
- EPHA2 (EPH receptor A2)
- RIMS4 (regulating synaptic membrane exocytosis 4)
- ID3 (inhibitor of DNA binding 3)
- CCDC127 (coiled-coil domain containing 127)
